GSE202175 1 V 2 TRIPTOLIDE MOUSE
Mus musculus, Enrichr library RummaGEO DrugPerturbations 2025

Study: GSE202175
Set type: genes differentially expressed after treatment with a drug or compound
Resource: https://rummageo.com/

Up-regulated or higher (15):
- Alpk2 (alpha-kinase 2)
- Por (cytochrome p450 oxidoreductase)
- Cntnap1 (contactin associated protein-like 1)
- Crat (carnitine acetyltransferase)
- Dap3 (death associated protein 3)
- Gper1 (G protein-coupled estrogen receptor 1)
- H3c13 (H3 clustered histone 13)
- Jph3 (junctophilin 3)
- Lcat (lecithin cholesterol acyltransferase)
- Lgi4 (leucine-rich repeat LGI family, member 4)
- Mdh2 (malate dehydrogenase 2, NAD (mitochondrial))
- Mesp2 (mesoderm posterior 2)
- R3hdml (R3H domain containing-like)
- Rpl3l (ribosomal protein L3-like)
- Spg7 (SPG7, paraplegin matrix AAA peptidase subunit)

Down-regulated or lower (11):
- Cd276 (CD276 antigen)
- Dnaaf9 (dynein axonemal assembly factor 9)
- Gask1a (golgi associated kinase 1A)
- Igip (IgA inducing protein)
- Jpt2 (Jupiter microtubule associated homolog 2)
- Mmd2 (monocyte to macrophage differentiation-associated 2)
- Slc23a2 (solute carrier family 23 (nucleobase transporters), member 2)
- Slc26a4 (solute carrier family 26, member 4)
- Tert (telomerase reverse transcriptase)
- Trh (thyrotropin releasing hormone)
- Zfp696 (zinc finger protein 696)
